Organism: Rattus norvegicus
Source: Enrichr library DrugMatrix
Set type: genes differentially expressed in rat or human cells and tissues after a compound
Resource: https://ntp.niehs.nih.gov/drugmatrix/

Up-regulated or higher (306):
Ctdsp1, Terf2ip, Eif3g, Ctss, Lck, Ccr5, Cyb561a3, Glmp, Ppp1cc, Tmem14c, Fech, Psma2, Isyna1, Cxhxorf38, Cops9, Psmc2, Ppp1ca, Sft2d1, Nubp1, Pip5k1c, Prdx1, Mgat1, Gss, Adgre5, Txnip,
Stmp1, Mesd, Smim29, Psmb7, Slpi, Dmac1, Rasa3, Taldo1, Degs1, Nlgn2, Hrg, Fmnl1, Ywhag, Slc45a3, Ppp4r3a, Fam111a, Srm, Trak2, Scn4a, Selenop, Pdia3, Ucp2, Ndufs7, Hgs, Zfp219,
Col4a1, Nptxr, Atp1b3, Acp5, Lamp1, Tmem223, Itm2c, Orm1, Cd36, Med1, Nedd4, Tnf, Akr1a1, Pklr, Mat2b, Hfe, Srsf5, RGD1561181, Prf1, Clu, Gsr, Kansl2, Nr1h3, Ets1, Jun,
Copz1, Cc2d1b, Sdhb, Capn15, Gpsm3, Thpol1, Pcna, Pitpnm1, Dock8, Bloc1s2, Faap24, Il2rg, Gga3, Gnb1, Clic5, Psmd3, Ndufb8, Tmem176a, Irf9, Tyrobp, Vps51, Cyp1a1, Vps29, Fermt3, Pnp,
Bsg, Csrp1, Cope, Clic2, Dpp7, Cndp1, Alpk3, Cnp, Atp6v1c1, Tpt1, Vcam1, Mrpl17, Coa5, Strn4, Ifrd2, Katnbl1, Atp5mc3, Capg, Dnase1l3, Pbx2, Mbd3, Ywhah, Atg101, Rtl8a, Pkd2,
Usp2, Cxcl10, Rpl10a, C18h18orf32, Arhgap8, Atp1a3, Glod5, Ap2m1, Khk, Rab11a, Dbndd2, Ostf1, Inhbe, Pgls, Pabir1, Papss1, Prdx2, Ndufb11, Sert1, Rpl39, Abtb2, Ndufaf8, Sparc, Puf60, Acyp1,
Rpl10, Ccng1, Cybc1, Cd63, Ubqln4, Slc48a1, Dennd4b, Ly86, Slk, Il2rb, Fgl2, Psmb9, Snx3, Trim28, Popdc2, Adora3, Lamtor1, Btg2, Prph, Hmox1, Maf1, Plac8, Tbc1d2b, Flna, ARD1,
Cavin2, Gypc, Mgat3, Cd44, Ep300, Acta2, Arhgdib, Gda, Lrba, C1qc, Septin4, Fbxl5, Npc2, LOC366772, Serp1, Idh3g, Coro1b, Sptbn1, G0s2, Ypel4, Phldb1, Foxa3, Sars1, Rarres2, S100b,
Ldha, Mag, Gpnmb, Chd3, Tacr1, Polr2i, Rnf114, Rassf5, Syk, Ibsp, Lage3, Bri3, Ncln, Swi5, Tnfsf12, Pttg1ip, Lsp1, Arhgap45, Rpl12, Eif5, Zfp410, Kel, Adra1b, Ypel3, Pld2,
Rps11, Copb2, Cdipt, Ngdn, Slc7a7, Psmd11, Higd2a, Mfge8, Kmt2b, Cox7a2l, Limd2, Atp6v1h, Adprs, Id3, S100a4, Pilrb2l2, Dhrs1, Dusp2, Apoa1, Tprg1l, Cuta, Irf1, Lgals3bp, Bpgm, Rgr,
Akr1b1, Iah1, Atp5f1c, Hmga2, Psma1, Rad23b, Smad5, Map2k5, C1qb, Lrp1, Rps15, Psmc4, Grn, Sp140, Rpp30, Erp29, Gstp1, Jak3, Rhoc, Adora1, Hnrnpa1, Rps20, Serf2, Banf1, Septin5,
Cotl1, LOC120101643, Trappc1, Mmp2, Pnrc2, Prpsap2, Tuba1b, Hemgn, Gldc, Tnip1, Hipk1, C1h11orf58, Asxl1, Numa1, Psme1, Psmb10, Fuca1, Ppp1r18, Tubb5, Pik3cd, Tln1, Ercc3, Cxcl12, Fcna, Dazap1,
Psmb3, Atp13a1, Fcgr3a, Sdf2l1, Fzd5, Rhog

Down-regulated or lower (294):
Hnrnpk, Trim5, Kmt5a, Cblb, Sod1, Mrps5, Shmt2, Ewsr1, Clcn1, Mcm5, Psme2, Ahcy, Ptpn18, Uhrf2, Rnf10, Rnase4, Rbbp6, Mki67, Hmbs, Rpl35a, Fundc1, Haus4, Uqcrh, Cdk11bl1, Ddx21,
Tspan3, Cltc, Skap2, Kmt2c, Rps19, Rps3a, Cdv3l1, Rps8, B3GNT1, Il18, Pgam1, Asic3, Pitrm1, Hypk, Ddx6, Rrp7a, Ccl6, Irf2bpl, Stard7, Nup210, Nedd8, Trappc13, Thada, Fcmr, Mgp,
Myo9b, Ptpn6, Tcp1, Urod, Zc3h15-ps3, Pts, Tmed9, Luc7l2, Rnpc3, Prps1, Use1, Tcp11l2, Tfrc, Rack1, Rapsn, Zfp36l1, Secisbp2l, Clta, Slc40a1, Ghdc, Lamtor2, Usp33, Actr10, Rcor1, Nap1l1,
Jmjd1c, Cbfb, Ccnt2, Tmod1, Pon2, Pola2, Spop, Rpsa, Psma4, Selenof, Lypla2, Akap17a, Cd40, Dnaja2, Rilpl2, Anxa1, Syvn1, Guk1, Alas2, Pecr, Rbis, Maf, Smap2, Rpl13a, Ran,
Krcc1, Serpini2, Eif4e, Abi1, Eef1b2, Baat, Nup107, Pcbp1, Ybx3, Mxd4, Cnot10, Pacsin2, Kcna2, Amfr, Msl2, Son, Ikzf5, Nup93, Atp5f1a, Timm10, Ankrd10, H1f0, Gmfg, Memo1, Atg12,
Vdr, Gpbp1, Ceacam9, Lyz2, Rab29, Abhd8, Tardbp, Vegfa, Wbp1l, Rps7-ps20, Tmem256, Ptcd3, Nufip1, Hif1a, Itpa, Cic, Ciao2b, Zfc3h1, Ppp1cb, Rita1, Rsad2, Cr1l, Cdca4, Vamp4, LOC120102456,
Tagln2, Rpl6, Anp32e, Arhgef18, Racgap1, Acaa2, Uba2, Dapk1, Abcb10, Ca2, Arf4, Cops2, Cfl1, Pacc1, Pitpnb, Gtf2h5, Rnasek, Trnt1, Atp5mf, Hdip1, Adsl, Nxt1, Tubb4b, Pgap6, Hmgb1,
Arl5c, Slc30a9, Zfp598, Hspa8, Bnip3l, Ptpn7, Cul3, Prr13, Fam98c, Rps17, Ranbp9, Slc7a12, Srrm2, Chchd3, Ifngr1, Mknk1, Mphosph8, Bkgd, Rere, Nme2, Vdac2, Phb2, Atp2b1, Mier1, Ankrd13c,
Hnrnpm, C1qbp, Mta2, Txn1, Zfand6, Rpl32, Rfx1, Rbm10, Dyrk2, Marchf6, Runx1, Rpl29, Mkrn1, Sfpq, Nek9, Rab5if, Snrpel1, Serbp1, Pip4k2a, Chordc1, Cd74, Rbm25, Dnajc9, Bzw2, Rbbp7,
Mtpn, Erap1, Cs, Rbm3, Psma5, Hk1, Snx2, Stt3b, Park7, Ctla2a, Tacc3, Fam120a, Cxxc5, Col6a3, Dync1i2, Ubl3, Hspe1, Brk1, Psmb4, Fth1, Rai14, Rpl23, Rps5, Cdc50a, Eif5b-ps1,
Tcf7, Notch2, RT1-Da, Man1a1, Dusp7, Rps6, Stmn1, Tlnrd1, St3gal6, Arl8b, Ptpn11, Tsc22d4, Mmp14, Chkb, Stk38, Hmgn1, Gpha2, Ece1, Glul, Ube2j2, Tceanc2, Qki, Kdelr2, Ip6k1, Ndufa5,
Wdr1, Jchain, Atp6ap2, Rpp14, Trim27, Tm9sf1, Prg2, Fmnl3, C1h9orf40, Lsm5, Aqr, Glrx3, Aif1, Chmp5, HIAT1, Xpo7, Zfp638, Cks2, Dhx38

Set: Carboplatin-14 mg/kg in Saline-Rat-Spleen-1d
